RHOU
Homo sapiens, Harmonizome dataset LINCS L1000 CMAP CRISPR Knockout Consensus Signatures

ras homolog family member U. This gene encodes a member of the Rho family of GTPases. This protein can activate PAK1 and JNK1, and can induce filopodium formation and stress fiber dissolution. It may also mediate the effects of WNT1 signaling in the regulation of cell morphology, cytoskeletal organization, and cell proliferation. A non-coding transcript variant of this gene results from naturally occurring read-through transcription between this locus and the neighboring DUSP5P (dual specificity phosphatase 5 pseudogene) locus.[provided by RefSeq, Mar 2011] (NCBI Entrez Gene Database, 58480)

Link: https://ncbi.nlm.nih.gov/gene/58480
Set type: gene perturbation
Association: gene-gene associations by differential expression of gene A following perturbation of gene B
Measurement: gene expression by L1000 assay

Increased expression (250):
USP7, CHI3L1, DLK1, RPS4Y1, PSIP1, HMGB2, PLCB1, DLGAP5, SYNGR3, ENO2, POLE2, CCNA2, KIF20A, RPA3, MAPK1, INSIG1, DPYD, ASNS, CSRP3, DIRAS3, LRRC17, LTBP1, APOA1, HP, PEG3,
MRTFB, TMEM106C, AMDHD2, ANO10, ENC1, CALML5, CETN2, SDC2, SLC16A1, HLA-DQA1, PDGFRA, GATM, APOBEC3B, SCN3A, APOC3, RNASE6, ITPR1, ARL4A, C1QA, MAD2L1, APOB, CHST2, ADAMDEC1, MSMO1, COPS4,
FGFR3, NELL2, ARID4A, KCNN4, PLPP3, FGF13, TMEM158, CTSZ, FABP7, TSPAN5, ECI2, CXCL9, PFKL, APOA2, TMEM14A, COL1A2, FST, SIRT3, NEK2, PTN, SGMS1, CDC20, NUP37, MDK, SUB1,
ITGB3BP, PLBD1, NUSAP1, PSRC1, PCP4, LBR, GLUL, DCXR, EPAS1, PRKCB, TMEM168, TIMM9, PRKCA, SNCA, SERPINB8, NR1D2, MCM6, CDK1, ZEB1, RANBP1, SEC23A, H1-10, RPS5, HPF1, FASN,
TNNT1, TMEM106B, PPP2R5C, HMMR, BAG2, PSMD10, DBF4, CDKN3, CHI3L2, APOC2, SSBP2, TMEM14B, KDM5D, MCUB, TAF9B, TOP2A, RLIG1, MTERF3, PLK1, KIFAP3, FGL2, DEK, COLEC12, VBP1, HAUS4,
LSM2, PRIM1, OIP5, PCK2, PAPSS1, FAM3C, CLDND1, CENPU, C1QB, PAGE4, EIF1AY, WNT5A, TCFL5, EXOSC4, BLVRB, LEF1, KYAT3, KLHDC3, UBE2N, CNN3, GINS1, AHSG, ID4, ACAT2, TIPRL,
UQCRC2, RNASEH2A, PBK, HSD11B1, ITIH2, SH3GLB2, TOP2B, CPVL, NDP, MAMLD1, AK4, CCNB2, BCHE, VPS72, IQGAP2, PDLIM3, UBE2S, LTF, ELP4, HAS2, ASPM, BIRC5, SPARCL1, ANP32E, PSPH,
RASGRP1, BOLA1, ADISSP, CD99, SNX10, CIAO3, TMEM38B, NDUFA5, SSX2IP, PPP3CB, F13A1, NIPSNAP2, NUDT6, RCN2, SDHAF3, EPHX2, ATP7A, RESF1, AARS1, KRAS, ATAD2, TPSAB1, AP1S2, OXSM, TCEAL2,
GPHN, GSAP, CDC42EP3, GPC3, COMMD3, EIF1B, UFL1, JCHAIN, THY1, HPR, GZMB, ATP2B4, ORC5, SRSF1, GNPAT, POLD1, GASK1B, DHRS2, CENPF, DHCR7, CRADD, CD2, NRGN, MCM2, CAPZA2,
CTNNA2, HADHA, SMYD2, MLF1, SLC14A1, PPP2R3C, CD9, PDGFC, PCSK1N, TMEM187, TADA2A, PLD3, TMT1A, MLH1, GSTT1, FZD6, POT1, NMU, TCEAL1, SNRPB, GNAO1, KCNMA1, PI4KA, GLOD4, NQO1

Decreased expression (249):
GAPDH, CXCL8, HSPA1A, TFPI2, LGALS3BP, TCN1, PROM1, TIMM22, TNFSF10, CEACAM6, SGK1, MX1, MGLL, CXCL1, TENT5A, CDKN1A, IFIT1, G0S2, AQP3, ASS1, ISG15, RND3, SLCO3A1, CRK, GPRC5A,
KLF6, IFI6, IFI27, IFI44L, CEACAM5, CRYAB, IFIT3, CXCL5, PTHLH, KCNJ15, DDX21, DNAJC12, ANXA3, TNFRSF10B, GNAS, HSPB8, KDSR, CXCL6, ZNF160, TCIM, AGTR1, ATF3, IRS2, NPY1R, ARHGEF40,
HMOX1, FABP4, MX2, SAT1, PFKFB3, FHL2, IL1RN, KCNJ16, SLC35F2, FOSB, MVP, GABARAPL1, RSAD2, STX3, KLHL24, LAMC2, FBXW12, NOTCH2NLA, GALNT14, AQP1, CTBP2, IKBKE, PLAAT3, ALDH1A3, HSPA6,
LCN2, ZNF281, XAF1, AMOTL2, RUNX3, LAMP3, LRRFIP1, SLPI, CXCL14, H2BC5, IGF1R, GDF15, DNAJB2, GSTP1, OAS3, MIR22HG, IER5, TGFBI, SOX4, ADO, ATP8B1, AREG, DUSP5, IL6R, SLC12A2,
MMP7, PTGER4, TRIM29, S100A11, OAS1, RPS27L, IRF7, MKNK2, BICC1, TACSTD2, IFIT2, GRN, RABEP2, CUX1, GUSBP3, GAREM1, GLA, PAPSS2, JUP, HERC6, TAOK1, WSB1, GCNT3, TUFT1, OAS2,
SAMD9, OLFML2A, SMAD7, SMAD3, COL1A1, ADIPOQ, MAP1LC3B, RRAD, SP110, SFXN3, BAZ2B, ZNF721, NAT1, ADIRF, CRABP1, DKK1, EPHA2, SIK1, ECM1, RET, RBPMS, TNFAIP6, GPX3, TMEM140, PPA1,
CCL20, VCL, XIC, ZMAT3, ITIH5, RUFY2, BTG2, ASPA, KLK10, DTX4, PDZK1IP1, JAK1, ADAMTS5, PKD1P1, ZEB2, EGFL6, PXDC1, TAF1D, PLIN1, CTSA, ZNF611, PPIF, TIMP1, INPP4B, GOLGA8A,
LGALS13, SPATA20, FOSL2, TGFA, GOLGA8H, TNIP1, PLAU, SASH1, CLEC3B, MTUS1, BIK, OASL, LIMCH1, FAM222B, FHL1, NOLC1, SPINK1, RRAGD, PRPF4, SVEP1, VAMP1, WWC1, DIP2A, BASP1, HBB,
TTC39A, SLC31A2, THBS2, HBEGF, SSH3, MYO1B, MAB21L1, MICB, H2AC6, SORBS3, TCF7, LAMB3, RBM26, SPR, TBX3, P4HA2, CYP2B6, ALDH8A1, TFF1, INSR, STK10, DEFB1, ARMCX3, PXDN, SERPINB2,
HAUS2, LCP1, MXRA5, ATP6V1G1, ZSWIM8, ALDH3B1, PRRG1, DAPP1, PABPC3, TSC22D2, PRR11, NR4A1, CASP10, PLK2, LIMA1, NCK2, FGF1, IER3, MFAP5, SPRR3, DNMT3A, CCND3, SLC2A10, ABHD4
